Seq Pancreatic Beta Dedifferentiation GSE103383 1
Homo sapiens, Enrichr library RNAseq Automatic GEO Signatures Human

Study: GSE103383
Set type: genes differentially expressed between conditions of a GEO RNA-seq study

Up-regulated or higher (250):
IRS2, GNPNAT1, SGPP1, ABHD3, GPR83, DNAJC12, MYLIP, BZW1, PLCXD3, KRT8, ETS2, SLC3A2, CAMK2N2, SPRED3, SLC66A1, LRRFIP1, ZFYVE27, CLDN4, B3GALT2, KDM7A, SOWAHC, LRCH1, ZFP69B, ZYX, GPR3,
SKOR2, ENDOD1, CARD10, B4GALT5, ELF1, GOLT1A, CDKN1A, GRK3, FBLL1, YWHAG, HOMER1, NETO1, SLC35G2, PDXK, SLC41A2, KLHDC8A, TRIM44, MMGT1, SNX18, PRNP, TRAM2, RABGGTB, PCNX2, MFSD2A, PRR15,
TMEM41A, DBNDD2, UGCG, EPAS1, PNMA1, ABCB4, GNG12, MTMR9, VGF, ARSJ, PROSER2, INSIG2, FOS, SH3RF3, RAPGEF5, ADO, TMEM167A, TNFRSF11B, NAPG, DSEL, UBE2Q1, ENPP4, SPTB, FLRT3, TMOD1,
SH2B2, FOXA3, TDRP, BICD1, LONRF3, RMC1, F2RL1, DUSP4, MOSPD1, STXBP5, GRPEL1, ELL2, ARHGDIB, SERPINB8, SRSF8, MAN1A2, NFIL3, GPRC5C, SPRED2, SAMD4A, EPB41L4B, DAGLA, PTP4A1, NAV2, MLF2,
RAP1B, GSPT1, PHLDA1, JAG1, GBA2, CXCL8, RGS17, BCAT1, SH3BP5, INPP1, FHL2, TUT7, ZNF536, SDCBP, PTS, AMOTL1, AIDA, GADD45B, YRDC, SC5D, MBNL2, CPEB2, ABCB1, DUSP6, EPHA2,
KLF6, RRAS2, KIAA0040, RNF144B, CCDC50, ATP1B2, DUSP5, VASP, IDS, TMEM87B, BCAR3, HES4, GALNT2, ARFGEF3, MTSS1, GCH1, DUSP1, ACSL4, FAM174A, ARHGAP45, ERN1, TRNP1, ELOVL4, MAPRE2, FNIP2,
C1orf210, KIF9, CD55, CLDN7, PLXNA2, MAP2K6, UNC5B, CDK17, CHN2, WSB2, SATB1, TRIB1, MAGEL2, HSPA13, NIPA2, GADD45A, KRT18, MYADM, SLC25A32, BHLHE41, RALB, MAFK, USP53, EGR3, RRN3,
GAD2, IL6ST, SLC17A5, MEGF9, EAF1, CCPG1, MID1IP1, C2CD2L, HIGD1A, SLCO4A1, EML4, MARK1, LASP1, EIF3J, CDV3, RP11-465B22.3, RAB40C, LAMC1, ACHE, PMAIP1, RUSC2, MAP2K3, FBXW11, KLHL29, ZFP36,
ME1, SPRY1, SLC18A2, USP32, LARP6, ABR, ARC, SQSTM1, MAFF, SETD7, MAB21L1, ZNF697, TMC6, TNFRSF1A, EDEM1, GCC2, KLF5, B3GALNT1, GLRX2, PEX5L, KDM6B, CYB561D1, SACK1G, TTL, MAPK6,
CLDND1, SMOX, IRF2BPL, MOSPD2, DIP2C-AS1, VLDLR, PIK3CB, OSTM1, RP11-382A20.3, SYN1, ARL4C, COQ10B, CDK6, TENT5A, C6orf141, ERLIN1, RHOQ, MPZL3, TMOD2, FAM3C, DDX21, LMO2, SPRY4, SEL1L3, CSRNP1

Down-regulated or lower (250):
ABAT, ABCC1, ABCC6, ABHD15, ABLIM2, AC004381.6, ACACB, ACAD10, ACVR1C, ADCY8, ADD1, ADGRD1, ADGRF3, ADRA2A, AGGF1, AKAP13, ALDH4A1, APLN, ARHGAP29, ARRDC1, AS3MT, ASB9, ASH2L, ASS1, B4GALNT4,
BCL7A, BRD3OS, BUD13, C12orf76, C21orf58, CALM3, CAMKV, CBX1, CBX5, CCAR2, CCDC121, CCDC15, CCDC88B, CDH22, CDH6, CDH8, CDKN2C, CENPV, CEP131, CEP78, CFAP157, CHRNA4, CLDN9, CNIH2, COG4,
COPG2, COQ8B, CTSLP2, CYS1, CYYR1, DENND3, DEUP1, DGCR2, DIS3L, DIS3L2, DIXDC1, DLG2, DNASE1, DNMT3B, DYNC2I2, DZIP3, EFNA4, EHD1, EPOR, FAABTP, FAM110B, FAM120C, FAM168A, FAM47E, FER1L5,
FUZ, GALNT16, GJD2, GLE1, GNAZ, GRHL3, HAAO, HADH, HAUS1, HPCA, HSPG2, HTR1D, HUNK, IDH2, IGDCC3, IGFALS, IGSF9, INSYN1, IQANK1, KANSL3, KAT7, KCNJ4, KDM3B, KHK, KITLG,
KY, LCN10, LDB1, LIPT2, LLGL1, LLGL2, LMO7, LRAT, LRRC20, LRRC45, LZTS1, MACROH2A2, MAGI3, MAN1C1, MAP1A, MAP3K15, MAPK4, MOV10, MPHOSPH9, MTMR4, MTMR7, NAA40, NCAM1, NCAPD3, NEK9,
NHERF4, NMRK1, NOD1, NOL4, NOTCH1, NPR1, NPTXR, NUAK2, NUCKS1, NUDT4, NUP210, NWD1, OLFM1, PACSIN3, PARP1, PAX6, PBLD, PCDH17, PCYOX1L, PDZD2, PDZRN3, PFKL, PGM5, PGRMC1, PIDD1,
PLCG1, PLXNC1, POLE2, POLR2A, POU3F2, PPCDC, PRIM1, PRIM2, PRIMPOL, PRMT2IP, PRODH, PRR15L, PRXL2B, PXMP4, RAP2B, RASA4DP, RCCD1, RCN3, REEP6, RFC2, RGS3, RMI1, RMI2, RNF130, RP11-96L14.8,
RPA1, RPA2, RRM1, RTF1, RTL5, SCIN, SELENON, SEMA6A, SERTM1, SETMAR, SHMT1, SLAIN1, SLC16A10, SLC16A9, SLC23A1, SLC25A10, SLC25A29, SLC30A8, SLC4A8, SLC6A18, SLC7A14, SMARCD1, SMO, SNX22, SNX5,
SPA17, SPC24, SPG7, SRY, STMN2, SUPT16H, TADA2A, TAF9B, TBC1D24, TCEANC2, TCTN1, TDP1, TENT5C, TERT, TESC, TFCP2L1, THAP11, THBS3, TIMELESS, TMEM106C, TMEM107, TMEM237, TMEM86B, TMSB15A, TNS1,
TPGS2, TRAPPC2L, TSPYL4, TTC12, TTC23, TTF2, TUBB, TXNRD3, UCK1, ULK3, VANGL1, VRK3, WDR6, ZBTB14, ZDHHC1, ZFP90, ZMYM3, ZNF250, ZNF326, ZNF33A, ZNF43, ZNF441, ZNF516, ZNF658, ZNF775
